Gene set: BRD-K00337317_NU-7441_HCC515_24_h_3.33_um
Species: Homo sapiens
Database: Harmonizome dataset LINCS L1000 CMAP Signatures of Differentially Expressed Genes for Small Molecules
Set type: small molecule perturbation
Association: gene-small molecule associations by differential expression of gene following small molecule perturbation
Measurement: gene expression by L1000 assay

Increased expression (60):
- SDC4 (syndecan 4)
- NQO1 (NAD(P)H quinone dehydrogenase 1)
- SESN1 (sestrin 1)
- ATP6AP1 (ATPase H+ transporting accessory protein 1)
- JUP (junction plakoglobin)
- GPNMB (glycoprotein nmb)
- SC5D (sterol-C5-desaturase)
- SCPEP1 (serine carboxypeptidase 1)
- CYP4B1 (cytochrome P450 family 4 subfamily B member 1)
- EZR (ezrin)
- KRT7 (keratin 7)
- PDZK1IP1 (PDZK1 interacting protein 1)
- ALCAM (activated leukocyte cell adhesion molecule)
- RHOB (ras homolog family member B)
- FTH1 (ferritin heavy chain 1)
- GPX3 (glutathione peroxidase 3)
- CD9 (CD9 molecule)
- S100A7 (S100 calcium binding protein A7)
- GNPDA1 (glucosamine-6-phosphate deaminase 1)
- ARMCX1 (armadillo repeat containing X-linked 1)
- NEAT1 (nuclear paraspeckle assembly transcript 1)
- MSMO1 (methylsterol monooxygenase 1)
- CFB (complement factor B)
- LDOC1 (LDOC1 regulator of NFKB signaling)
- ALDH2 (aldehyde dehydrogenase 2 family member)
- IRF7 (interferon regulatory factor 7)
- VAT1 (vesicle amine transport 1)
- GRN (granulin precursor)
- NUPR1 (nuclear protein 1, transcriptional regulator)
- CTSA (cathepsin A)
- MN1 (MN1 proto-oncogene, transcriptional regulator)
- TTC39A (tetratricopeptide repeat domain 39A)
- SCNN1A (sodium channel epithelial 1 subunit alpha)
- PPL (periplakin)
- NEBL (nebulette)
- LIMCH1 (LIM and calponin homology domains 1)
- NPC2 (NPC intracellular cholesterol transporter 2)
- VTCN1 (V-set domain containing T cell activation inhibitor 1)
- RBM47 (RNA binding motif protein 47)
- SH3TC1 (SH3 domain and tetratricopeptide repeats 1)
- PBX1 (PBX homeobox 1)
- CHI3L1 (chitinase 3 like 1)
- NEU1 (neuraminidase 1)
- UCP2 (uncoupling protein 2)
- EPHX1 (epoxide hydrolase 1)
- CST6 (cystatin E/M)
- ACKR3 (atypical chemokine receptor 3)
- HMOX1 (heme oxygenase 1)
- ASCL1 (achaete-scute family bHLH transcription factor 1)
- HPGD (15-hydroxyprostaglandin dehydrogenase)
- HMGCS1 (3-hydroxy-3-methylglutaryl-CoA synthase 1)
- GATA3 (GATA binding protein 3)
- NRCAM (neuronal cell adhesion molecule)
- IDI1 (isopentenyl-diphosphate delta isomerase 1)
- UCHL1 (ubiquitin C-terminal hydrolase L1)
- GPX4 (glutathione peroxidase 4)
- H2BC5 (H2B clustered histone 5)
- FARP1 (FERM, ARH/RhoGEF and pleckstrin domain protein 1)
- SQSTM1 (sequestosome 1)
- GPR137B (G protein-coupled receptor 137B)

Decreased expression (42):
- 1060P11.3
- ACTA2 (actin alpha 2, smooth muscle)
- ADRB2 (adrenoceptor beta 2)
- CDC25A (cell division cycle 25A)
- CDC6 (cell division cycle 6)
- CEACAM1 (CEA cell adhesion molecule 1)
- CEACAM6 (CEA cell adhesion molecule 6)
- CKS1B (CDC28 protein kinase regulatory subunit 1B)
- DTL (denticleless E3 ubiquitin protein ligase adapter)
- EHF (ETS homologous factor)
- ELANE (elastase, neutrophil expressed)
- FABP5 (fatty acid binding protein 5)
- FKBP14 (FKBP prolyl isomerase 14)
- HEPH (hephaestin)
- IGFBP3 (insulin like growth factor binding protein 3)
- LPL (lipoprotein lipase)
- LTF (lactotransferrin)
- MT1M (metallothionein 1M)
- MYBL1 (MYB proto-oncogene like 1)
- PBK (PDZ binding kinase)
- PDGFRA (platelet derived growth factor receptor alpha)
- PHLDA1 (pleckstrin homology like domain family A member 1)
- PLAC8 (placenta associated 8)
- PLAT (plasminogen activator, tissue type)
- POLE2 (DNA polymerase epsilon 2, accessory subunit)
- PPARG (peroxisome proliferator activated receptor gamma)
- PPP2R3C (protein phosphatase 2 regulatory subunit B''gamma)
- PSPH (phosphoserine phosphatase)
- RFC5 (replication factor C subunit 5)
- RRM2 (ribonucleotide reductase regulatory subunit M2)
- SERPINA5 (serpin family A member 5)
- SERPINE2 (serpin family E member 2)
- SKP2 (S-phase kinase associated protein 2)
- SNAI2 (snail family transcriptional repressor 2)
- STK10 (serine/threonine kinase 10)
- STK17A (serine/threonine kinase 17a)
- SUV39H1 (SUV39H1 histone lysine methyltransferase)
- THBS1 (thrombospondin 1)
- TNC (tenascin C)
- TNFAIP6 (TNF alpha induced protein 6)
- TSPAN8 (tetraspanin 8)
- ZWILCH (zwilch kinetochore protein)
